# GSE146253_0_v_5_stat4_mouse

Organism: Mus musculus (genes given as human orthologs)
Source: Harmonizome dataset RummaGEO Gene Perturbation Signatures
Set type: gene perturbation
Association: gene-gene perturbation associations by differential expression of genes across RNA-seq samples from NCBI GEO
Measurement: gene expression by RNA-seq

cd4+ cells wt th1 strain c57bl/6 spleen wild type vs cd4+ cells ko th1 strain c57bl/6 spleen stat4 / (RummaGEO, )

Decreased expression (743):
GNAI2, MAPRE1, PACSIN1, NPC2, ENTPD1, GABARAP, ASB2, SUSD3, SH3BP5, DOCK10, ARID1A, ATP6V0C, NDE1, ANKRD55, GNG2, CLK1, REXO5, DOCK5, TSPAN5, APLP1, C2CD3, BLTP3B, ARL4C, RBM6, TAGAP,
PIM2, FES, DAPK2, ESPN, PPP1R16B, PDE11A, KATNB1, IL21R, POR, ADAM19, SSH2, PICALM, PREX1, BICDL1, NOD1, MIDN, LAG3, ALS2, LCK, STAT4, IL2RB, SETBP1, SULF2, IFNG, MAF,
AGPAT3, SHF, UBA1, BTBD10, MGLL, FOXO1, IRX3, PLD2, DST, SELL, PRDM1, BRCA1, SLC5A3, AQP3, HSD17B7, TXNRD1, EEFSEC, RTF2, SCARB2, DGAT1, TRERF1, ICOS, F2R, FOSL2, PHRF1,
RAC2, ELOVL6, KLHL2, MAPKAPK2, CSRNP1, MED11, TLE3, ANXA1, CASP3, VSIR, PDCD1, KSR1, LAX1, VEZF1, ZNF467, PMAIP1, FNBP1, NIN, GALNT7, TREML2, GGTA1, NPC1, DENND5A, NOCT, PDZD2,
KCNJ8, ERBIN, TINF2, DDT, HMGCR, SON, TNS1, CXADR, GADD45G, SEMA6D, KBTBD11, ANXA6, HK2, DGKH, MAN1A1, SACK1D, BLM, GLTP, LARP1, PDGFB, CYTIP, SLC11A2, BCL3, TBC1D19, ADORA2A,
NHERF1, MDM2, PTK2B, CA5B, BTLA, MTTP, VCAN, EIF4G1, UNC45A, RAI14, KAT6A, LTB, CNPY1, MIER3, TMEM267, TNFRSF11A, CPD, SEPTIN11, RAMP1, CASS4, TIPE3, ICMT, FASLG, ARAP2, IGF2BP1,
RELB, ERMP1, SYTL2, ATP6V1G1, TBX21, LAMA5, UBALD2, SRCAP, PPP1R12A, CORO6, GIMAP8, STX11, FUS, KCNIP3, NDRG3, PCNA, SP100, CMAS, SLC12A4, HIPK1, STING1, ERMN, ASIP, GTF2I, EMP1,
RGS1, ABCA1, LGALS3, RIMS2, BCL6, C4orf54, ADRB2, MAP3K14, DNMT3A, ALPK2, YWHAZ, GCNT1, XDH, CCND2, AHCYL1, SLC4A11, ISG15, IL33R, EGR1, CBLB, BACH2, LCP2, TASOR2, TMEM176B, FGGY,
JAML, UNC5C, TAX1BP1, CYP51A1, CARD11, CPM, TRAF3, AFG2B, ARID4A, AGFG1, FGR, PDE5A, LHX6, KLF7, TNFRSF25, ABTB2, CRACR2A, CYP1B1, CD28, CFLAR, GRINA, NETO2, JUN, GNB5, EPS8,
ROCK1, ATN1, C6orf62, HNRNPU, TMEM158, FAM120A, GFPT1, KRABD3, PIK3C2A, KDM2B, BARX1, MINK1, RANBP2, DNAI4, NUP210, RNF169, POU6F1, ERN1, TMEM248, ZBTB4, RAB27A, IL10RA, CKB, CALM1, CHST11,
ZC3H12D, NLRC5, MACIR, DNAH3, UBASH3A, BTG1, CANT1, CTSW, CD8A, SPP1, MYD88, MXD1, HNRNPL, CCDC97, PGLYRP2, FFAR2, PEAK1, MECOM, VMP1, IL6ST, TXK, HAPSTR1, IGFBP4, PRKCA, BDP1,
SLAMF6, RNASE12, SIPA1L1, CUTA, ZNF281, TRAF1, CASTOR2, DUSP5, P2RX7, AKNA, ELOVL5, NT5E, ORAI1, IFNGR1, SRGN, KMT2A, IQSEC1, WDR1, PDZD8, NEB, LZTS1, CLTB, PKP3, WNK1, SEMA4A,
ATXN2, LYST, TRPC4AP, DUSP1, TNFRSF18, TP53INP2, MCTP2, MARK2, RBM5, GSK3B, ZFP36L1, CAB39, B2M, ELMO2, GNAQ, TOM1L2, P2RY14, WDR44, KIF1B, SESTD1, SLC24A3, EPB41L2, SBNO2, RASGRP1, LFNG,
ATP10A, GPR107, SGMS1, B4GALNT4, PTGER3, SERPINE2, TNFRSF1B, NABP1, UST, ACO2, TIMP2, AGO3, TMED10, ATP11A, C1orf21, HAVCR2, ESM1, BRAF, BRD2, USP47, ARHGDIB, RBBP6, RAP1A, MAP4K4, CLIC1,
IL18R1, HECTD2, ANKRD11, CALCA, REST, CELSR1, TMBIM6, NFKBIZ, HSPA8, TMOD2, TPM3, ZFP36, USP53, PAK6, ITGAL, SLC16A6, DDX5, IL18RAP, PXN, IL10, IRF8, RRAGD, TTC39B, ULBP1, BRD4,
TMEM71, ZAP70, CNIH2, EP300, GPT2, PTPRC, CCND3, MCL1, MBNL1, TEX2, ABCA7, SSR1, GPR171, SMCHD1, HDAC6, KPNA2, TULP4, CSF1, RUNDC3A, ITGB2, SLC6A4, EDEM1, IKZF3, RINL, PTGER4,
ADAM8, STK32C, ABRACL, TASP1, LAMC1, ARID5B, SPAG9, ITGB1, TES, NFKB2, CTNNA1, PIGZ, P2RX3, ARHGAP27, CAPN2, CHD3, SMCR8, TNFSF4, NOTCH1, OTUD5, PLXNB1, ATXN1, CHST2, HOPX, CYTH1,
SUSD6, SENP7, NKG7, RAB4B, CACNB3, ASDURF, KIF3B, SATB1, SACS, GLIPR1, WDR82, GATA1, MOB3A, ZSWIM4, USP18, CYBA, RAPGEF6, KANSL1L, RIN3, F2RL2, USP12, PLAGL2, BIRC2, C1QTNF6, HLX,
APOBEC3H, AHCY, EHD1, RNF19A, ETV3, LAMP2, MALT1, SH3BP2, ID2, MAX, ATP5F1D, OCEL1, MOXD1, SNX9, CBARP, DCUN1D3, JCHAIN, EPSTI1, CYSLTR2, ASPH, COXFA4L3, PFN1, HMGCS1, TTC39C, SLC2A1,
XBP1, GMNN, GMPPB, MPP2, SALL2, CNOT12, BCL11B, SOCS3, TOX4, CXCR6, ARHGAP26, NFKBIE, CTSB, TWSG1, ARID1B, DYNLL2, NFATC2, PPM1J, FLOT1, SPEF2, PRF1, JUNB, MT3, PRKAR1A, IQGAP1,
DENND4C, HIF1A, RAF1, DUSP14, CDS2, SESN3, TRIB2, UTRN, STC2, SLC37A3, ODC1, DOCK9, AKT2, MLLT6, TMEM106A, SLC41A1, DPP9, TRIP12, TOLLIP, CEBPD, SCYL2, DESI2, BPNT2, IL2RA, TAFA3,
TOP2A, PTPRE, CXCR2, LYSMD2, IL21, PMEPA1, DNAJC5, GRK6, RIMS3, RBM27, LTA, SEMA7A, FOXP1, FRMD4B, BPTF, BEND4, SQSTM1, UBE2F, PHF23, SYNGAP1, SLC38A2, LDAF1, ACADL, PSMD3, DUSP16,
RFK, ZMAT3, CASP8, PIM1, IRF4, IGF2BP3, KDM5C, ITIH5, FAM20A, MAP3K5, KMT2B, LDLR, TNFRSF4, FRMPD4, PLK3, SFMBT1, IDE, RBBP7, GPR174, RGS16, LRRFIP1, HELZ2, PRAG1, RRAS2, AHCYL2,
SLC39A8, NFKBIA, CHSY1, APLP2, SBK1, NUFIP2, RIOK1, NAA60, SEMA4D, GPRIN3, SLAMF1, LCP1, ME1, ARHGAP30, RORA, KIF5B, TNS4, PIK3CD, ENC1, SDF4, LY6E, MGAT2, RGS3, MMP9, EIF4G2,
ZBTB32, SUB1, CNDP2, AQP9, TBKBP1, PROS1, CDK5RAP3, PLD3, FRYL, TRIP4, PPP1R3B, NR4A3, JUND, BHLHE40, IL12RB2, GPR18, ENPP4, SPTBN2, FYN, C21orf91, KLHDC2, SPATA13, RBPJ, STAT5B, NID2,
SEC16A, CDKN1A, DENND4A, CPEB4, STAT5A, BCL2L1, LPP, BRPF3, PSAP, CUEDC1, IKZF1, SOS2, ARHGEF3, CDKN2C, KCTD17, RAPH1, ABHD17B, ACTB, WBP2, DYRK2, ORMDL3, VCP, TNF, GBA1, TENT5C,
TAPT1, NEFH, BBX, SMOX, ETV5, OSBPL8, ADAM9, RTTN, CAP1, CCR7, JARID2, DNAJB11, STIM2, LRIG1, ITK, SIRT2, ATP2B1, MYLIP, ADGRL1, NCF1, PHLPP1, ZFAND2A, HSPA5, ANKS1A, AOPEP,
SLAMF7, TRIM66, MED13L, RNF157, PRDM2, SSRP1, RRAD, MBNL2, ITPR2, FCHO2, LOC728392, ATP2A2, SNTB2, CALR, BIRC6, FAM107B, AAGAB, LRRC8C, CDKN2D, BICD2, CAPZA1, ST3GAL4, FNDC3A, ETV6, SYTL3,
ZSWIM8, ICAM1, YIPF4, CYRIB, PSMD13, FLNC, PPM1H, BCL2L11, TNFSF10, FAM241A, HEXB, BAHD1, ERRFI1, SCLY, PLAC8, SLC43A3, PHF20L1, TAGLN2, FOS, MAP3K8, TOB2, MYC, PRNP, TAF5, HIVEP2,
EIF4G3, SKAP2, TMEM151B, CTSD, TMED8, CAND1, SP4, SEMA3B, EED, SMURF1, HECTD1, ATP2B4, SLAMF8, WDFY1, CD53, ATOSB, LATS1, ATG4D

Study: GSE146253
Link: https://rummageo.com/term-search?q=GSE146253
